Set: Dmrta2 OE mouse GSE25179 sample 2203
Species: Mus musculus
Database: Enrichr library Gene Perturbations from GEO
Study: GSE25179
Set type: genes differentially expressed after knockdown, knockout, mutation or overexpression of the named gene
Resource: http://www.ncbi.nlm.nih.gov/geo/

Up-regulated or higher (324):
Slc6a13, Tent5c, Slc43a3, Rrbp1, Tex15, Bmper, Zfp42, St14, Sv2b, Lpar3, Ppfibp2, Afap1l2, Igfbp3, Slc12a4, Nqo1, Tuft1, Krt1, Wdhd1, Fbln2, Tspan4, Oaf, Nipa2, Serpinb6b, Foxa2, Cd9,
3110039M20Rik, Fgf18, Krt8, Igfbp5, Olfml1, Hlf, Serpinh1, Aldh1a2, Zfp982, Bcl11b, Igtp, Hsd11b2, Slc16a6, Nepn, Kcne1, Suclg2, Hspa12b, Cldn9, 2310030G06Rik, Plaat3, Lipt2, Fgf15, Hpgd, Atp10d, Dusp9,
Rnf135, Tspan12, Cpz, Ttc39a, Cntn6, Srgn, Rflna, Spink1, Lgals3bp, Vnn1, Rbp4, C130026L21Rik, Cth, Bag3, Ifi35, Ptgr3, Hoxd9, Nid2, Spint1, Ror2, Lama1, Mcoln3, Tcfl5, Fgf3, N4bp3,
Capn6, Cxcl12, Hck, Fmo1, Prss35, Eps8l2, Myrf, Neurod6, Stra6, Slc39a4, Cdh1, Prss56, Serpinb9b, Prss8, Lmo1, Proser2, Rab37, L1td1, Calca, Stard8, Rhox6, Susd2, F3, Pamr1, Bfsp2,
Tsen15, Arsi, Spint2, Frmpd1, Ddn, Gkn2, Col18a1, Notum, Hba-a2, Pepf, Cited1, Pcp4, Bmp6, Hoxb9, Dock9, 5730471H19Rik, BB236558, Pappa2, Depdc7, Cracdl, Wnt1, Aldh1a7, Pdgfrl, Trim25, Sp5,
Hoxb5os, Kdelr3, Smim3, Tinagl1, Perp, Pla2g12b, Sco1, Oas1a, Cdon, Tmem51, Marveld2, Pip5k1b, Nrk, Snai1, Nfib, Creb3l2, D030055H07Rik, Tor4a, Ihh, Parp12, Htr3a, 6030439D06Rik, Rbmy, Lrrc4, Man2a1,
Spo11, 2900006B11Rik, Krt7, Hspb1, Gm16136, Slit3, Ly96, Chst11, Entpd3, Ptk7, AW047730, Rbm20, Mageb16, Rrp15, Zscan10, Celsr1, Elf3, Shb, Nptx2, Pak3, Tle6, Isx, Fkbp9, Mia, Meox1,
Maf, Rhcg, Cldn6, Krt19, Daxx, Scn11a, Thbd, Gask1b, Cdkn2b, Pkdcc, Triobp, Pm20d1, Tenm4, Slc28a2, Irgm1, Ccnb1ip1, Polr1b, Tmem38b, Cilp, Tek, Wnt5a, Abca8b, F2rl1, Nupr1, Gpc3,
Ap1s3, Olfml3, Dppa4, Tmem132c, Ada, Ripk4, Hbb-b1, F2, Unc5c, Scn4b, Bmp7, Macc1, Anpep, Nkx6-1, Npl, Dnmt3l, Gkn1, Helz2, Dram1, Cyp26a1, Eva1a, Acp5, Irf4, Myh14, Fxyd3,
Lgals2, Col9a2, Chrnb1, Ldb2, Agtr1a, Smoc2, Fam43a, Kcnk16, Spry1, Bambi, Pla2g7, Fndc3b, Dnmt3b, Parp9, Prelp, Ppp1r3b, Pcsk9, Csgalnact1, Itgb5, Arg1, Net1, Ajuba, Alox15, Foxq1, Adamts15,
C1ql1, Parp10, Krtap17-1, Islr, Myc, Fbxo15, Ptx3, Bst2, Grb7, Heph, Pgc, Hoxd10, Grhl3, Ap1m2, Defa-rs2, Plekhb1, Creb3l1, Fgf17, P2ry14, Sstr2, H19, Slc38a4, Eno4, Fam117a, Lgals9,
Matn2, Dsp, Hey2, Hba-x, Gm16364, Ms4a10, Large2, Foxc2, Dkk1, Pard6b, Krt73, Kcne3, Ift70a1, Foxg1, Myo5b, Dglucy, Hoxb3, Dennd2c, Cyp2s1, Bnc1, Crtap, 2210016H18Rik, P4ha2, Ctsh, Wif1,
Dnai1, Lamb3, Cckar, Serpinb6c, LOC100040601, Gprc5c, 6720475J19Rik, Id3, Rassf10, Tmcc3, 9030622O22Rik, Ptger3, Lamc1, LOC100503611, AU020206, Filip1l, Trap1a, Fmod, Fzd9, Gpx3, Adamts9, Inhbb, Tfpi, Epcam

Down-regulated or lower (276):
Psd2, 5930403N24Rik, Vav3, Cyp26b1, D930028M14Rik, Pmfbp1, Foxn4, Ptprz1, Smoc1, Tgfbi, Pfkp, Adgrg6, Nxf3, Kcnh2, Paqr4, Tnni3, Drgx, LOC100504614, D11Ertd717e, 4933439C10Rik, Lrp4, B430316J06Rik, Pls1, Scg2, Septin4,
Tspoap1, Ifnz, Zfhx4, Stk33, Pax3, Csdc2, Mir124a-1hg, Grm3, Srrm4os, Nhlh1, Dmrt3, Adgra1, Lbx1, Tox, Clasrp, Cfap144, Ccl27al, A330008L17Rik, Meis2, Acot1, Mab21l1, Ebf1, Gm11738, Thsd7a, Syt4,
Pgm2l1, Gria1, Map6, Adgrv1, 2610035F20Rik, Rtn4rl2, B130024G19Rik, Celf6, AW050198, Onecut1, Ache, Jakmip3, Gad1, Rtbdn, LOC100503186, Pou4f1, Mxra7, Tmem130, Tspan18, Slc6a20a, Nefm, Grm4, Bcl6b, Tph1, Man1c1,
Vstm2l, Dusp26, Zfp764, Myh3, Tmem178b, Mtag2, Vat1l, Foxl2os, Zfp750, Vit, Gad2, Grm2, AI593442, Sst, Glra1, Moxd1, 3110037L02Rik, Slc2a4rg-ps, Nefl, 3110005L24Rik, Ypel4, Fam163a, Fzd8, Adcyap1, Resp18,
Crnde, Adam6b, AI118078, 5031434O11Rik, Plce1, Skida1, Gria2, Unc5d, Six3, Txlnb, 2810405F15Rik, Cygb, Nkx2-2, Lmo3, Nrn1, Sox21, Crhbp, Fah, Lrrc75b, Nrbp2, Caly, Zmat4, Zic1, Ppp1r17, Zfp691,
GM19879, LOC552908, BC030500, Slc30a3, Skor1, Ccno, Sostdc1, Tppp3, Otx1, C130075A20Rik, Kcnc2, Bnc2, S100a16, Sema6b, Pmp22, Snord116, Gm10482, Fibcd1, Irx3, AU019559, Marchf1, Wfdc1, Fgd5, Shox2, Necab2,
A330023F24Rik, Khdrbs2, Gsx1, Prdm8, Mab21l2, Snhg11, Chrna4, Barhl2, Tfap2d, 9630023C09Rik, 9530086P17Rik, Cnpy1, Jazf1, Pax7, Isl1, Pnoc, Agap2, 9430098F02Rik, Ccl27b, Tal1, Susd5, Rftn2, Neurod1, 9430081I23Rik, Chgb,
Gpr61, 5330409N07Rik, En2, 2610316D01Rik, Nr2e1, Eno2, Tfap2e, Cartpt, H2bc27, 4930578M01Rik, Ndnf, Gbx2, Ggt7, Dlx2, Snap25, Sncg, Mir100hg, C530044C16Rik, Mfsd2a, Peg10, Cdh8, 2310039F13Rik, Tfap2b, Smim30, Itm2a,
Armh4, Rtn4rl1, Gm8350, Epha10, Irx4, Itih3, Dmrta2, Gng3, Six3os1, C79246, Acsf2, Dlx1as, Runx1t1, Npr2, Hs3st3a1, Fezf1, Tstd1, Tlx1, Neurog1, Minar2, Lratd1, Dlx1, Dtx4, Actc1, Lamp5,
Smpdl3a, Actn2, Slc16a3, Brsk1, Gdpd2, Pou3f4, Asic1, 6720418B01Rik, Mirlet7d, Pcyt1b, Gm26688, Rtl8c, Rnasel, Fmn2, Pdk4, Mycbpap, Pdzph1, BC051142, Sp8, Ralyl, Sall3, Col3a1, A2m, Ptf1a, Pax6,
4930481B07Rik, Prima1, Gm20083, Dmrta1, Tmtc2, Celf5, Col9a1, Cabp1, Odad4, Lin7a, 4922502B01Rik, Abca7, Lrrc36, Crabp1, AU018728, Sfrp2, Ndst3, Uncx, Plch1, Rspo3, Gm12669, Wnt7b, 5830411K21RIK, Meis1, Vax2,
2900011L18Rik
